# VPRBP_KD_GDS4829_90_human_DU145 prostate cancer cells

Organism: Homo sapiens
Source: Harmonizome dataset GEO Signatures of Differentially Expressed Genes for Gene Perturbations
Set type: gene perturbation
Association: gene-gene associations by differential expression of gene A following perturbation of gene B
Measurement: gene expression by microarray

Increased expression (168):
AADACL3, ABLIM3, ADAM7, ALOX12B, AMHR2, ANKRD13D, ANKRD23, AP1G2, APBB1IP, ATF7, ATG4D, BAD, C22orf42, CARD16, CASD1, CCN3, CD24, CD53, CDC25B, CFL2, CNKSR2, CNTN2, COL6A3, CREM, CSTF1,
CYP1B1, DCLK1, DCLK3, DCST1, DEFB124, DNAJB3P, DOK3, DPPA3, DSP, DUSP5, DYNLT4, E2F4, ELN, ELP2, EPB41L2, EPCIP-AS1, EPHA7, F7, FADS1, FRZB, G6PC2, GNB5, GPATCH2, GPR174, GRIA1,
GRP, GSX2, HIF1A, HIVEP3, HSD17B13, IGFBP4, IL11, IL6R, INA, IRAG1, ISG20L2, ISX, KCNC2, KCNF1, KRTAP10-4, LCOR, LOC100093631, LOC100129520, LOC100288893, LRRC14B, MAGEA2B, MAP3K19, MICB, MIR1205, MIR134,
MIR192, MIR564, MMP12, MOGAT2, MROH5, MRPS28, MUC15, NAGS, NHLH2, NMRAL2P, NOP10, NR0B2, NTMT2, OR13C8, OR8B3, OR8B8, OR8K1, P2RY2, PABPC5, PAIP2, PALS2, PCDHB16, PCDHGA9, PDC, PDE6H,
PIGN, PLK2, PLPP4, PMS2, PPIF, PPP1R15A, PRAMEF4, PURG, RANBP10, RBBP8NL, REEP3, RHOJ, RMRP, RN7SK, RNA18S5, RNA28S5, RNF139, RNU4ATAC, RPAP1, RPS6KA2, RRAD, SCARNA11, SCARNA14, SCARNA16, SCARNA18,
SCARNA23, SCARNA8, SDR16C5, SETD3, SH3BP5L, SHROOM3, SIK1, SIVA1, SKIDA1, SLA2, SLAIN1, SLC18A1, SLC36A4, SLC67A1-AS, SLPI, SNORA36C, SNORA79, SNORD11, SNORD3A, SNORD3C, SNORD3D, SOCS2, SOD2, SPRR1B, ST3GAL1,
SYDE1, TCAF2, TENT5D, TFF3, TIGIT, TMEM156, TMEM79, TOB1, TPTE2P3, TSPY2, TTC1, TTTY6, TXNIP, UCHL1, USP32P1, VENTX, VWA3B, ZNF586

Decreased expression (316):
REEP2 MKRN1 TMEM35A SPINK2 ABCB6 MIR1284 TLE2 CCNL2 NUDT18 KIR3DL1 MTX2 LURAP1L GARIN5A SEMA6A DHRS3 HOOK3 RBP1 NMD3 PTPRD STAT4 OPLAH PIGZ TPSG1 OR56A1 LCN2
TMEM143 DDIT4L EPHX2 CTDSP2 COMMD5 AFTPH ULBP1 TUBGCP2 KRT17P5 NALCN DCAF1 ATP5F1EP2 MYL5 ADA RPS6KL1 UNC5C SULT1C3 COL8A2 PIK3R3 GALC SLC27A1 COL4A1 UBE2Q1 HS3ST2 FXYD6
PATE3 DOLK TRPM3 DPYSL4 GMFB NUDT8 PHGDH DNAAF3 SLC10A5 HLA-DOB GRPEL2 STAC2 P3H3 STMN1 TTBK1 F12 ITPK1-AS1 GALNT16 PGM2L1 SEMA4F DNAJC7 RETREG1 TAS2R43 SIPA1L1 LMOD3
NOVA1 FIRRE ANG OXCT1 GRHPR GJB2 C1QB NARF ABHD1 IDH2 CBLC GRID2 RAB26 SDC4 FUCA1 KLF1 TUBB2B TMC6 PFKL ATP5F1E STRADB GALNT11 DIP2A GPX8 FOXD4
COL6A1 MSL2 TMEM74B TLE6 NPY RAB11FIP5 SYBU ANKRD34C OPN1MW2 AIF1L MBLAC1 SIRT4 MAP4K1 LOC100132352 ABCA4 LRRFIP1 SELENOM PCDHAC2 PRPS1L1 PSMF1 PCMTD1 CYP4F11 ESPL1 SH3GL3 MFSD6L
XKR8 MOSPD3 FZD6 PTMA KLHL35 GNAI3 CRIP1 NDUFAB1 KISS1R PRODH ELOVL4 EGR1 GXYLT1 AGPS PAQR8 SNORD97 LAMP3 HMX2 NCOA7 LOC100128288 SEPTIN3 ELOVL5 CYP26B1 LRATD2 HSPA5
GNG4 PARM1 ANKDD1A LHX5 MAGEE2 VTA1 SNORD13 ASF1B SEL1L UPK1A PGF MIR181A2HG COQ10B OSGIN2 HLA-DPA1 KIF5C TM7SF2 RALBP1 MLLT11 CTXN2 NDUFB4 WFDC2 TMEM45A HIC1 GNG7
H1-10 LINC00028 MSL3 SKIC8 ZNF286B MIR216A REEP6 AMY2A DDAH1 LINC01118 ACOD1 AASDHPPT CHST6 TMEM145 DPY19L2P2 DOCK11 KCNK15 FUOM CERCAM SLC2A3 APOC1 TCEA3 VILL LOXL4 RBMS3
PCDH12 ZNF843 SNHG5 EFEMP2 CLDN7 CCN5 MCOLN2 NQO2 MIR2116 FLJ41455 GUSB SPP1 RABGGTB BMS1P1 DGAT1 POU1F1 ASNS PNKP COMMD4 PTGES3 FCGRT CLYBL STMN3 PAQR4 SULT1A3
CBS CASC15 PCDHGA6 JAZF1 COMTD1 BIN1 ATP23 RAB24 CHST13 ADAM23 KIF19 SERPINB12 UBASH3B CATSPER3 HOXA3 PDIA4 PPEF1 TMEM91 TMSB15A SERF1A GLO1 PLOD1 SCML4 FGFBP1 MIR7-1
HLA-DMA ECHDC3 PPP2R3A CXorf49 HMGN2P46 PCDHGA3 SRPX CDK9 MARCHF1 MARCHF2 C1QL4 GMPR2 RUMY4 SCNN1A SLC22A14 EFHD1 CYP24A1 MYEF2 MZF1 IQCF3 TM7SF3 CDC42EP5 OR5AN1 NBPF22P TMEM52
SLAMF6 HSPB8 H1-0 LHX2 PCK2 DDX54 SAR1A LDLRAD4-AS1 SH3BGRL2 B4GALNT1 ZDHHC19 PLCB3 GHDC NDRG1 SLC35C1 RPRML RDH10 MYL12A COG6 PARP2 CT83 MIR1276 RIMS3 NEUROG2 CCDC30
RBP7 HLA-DRB1 CCL20 PRPH NICN1 DUSP19 MMP11 TYMSOS RNF125 UGT1A8 CXCL2 CA2 DCP2 CRELD2 ARMCX3 DDIT4

Study: GDS4829
Link: http://www.ncbi.nlm.nih.gov/geo/query/acc.cgi?acc=GDS4829
